Gene list: CA-53-TT18_0.1uM
Species: Homo sapiens
Database: Harmonizome dataset NIBR DRUG-seq U2OS MoA Box Gene Expression Profiles
Description: Dose=0.1uM, 1-cyclopropyl-4-[4-[[5-methyl-3-[3-[4-(trifluoromethoxy)phenyl]-1,2,4-oxadiazol-5-yl]-1H-pyrazol-1-yl]methyl]-2-pyridinyl]-piperazine, HIF-1 inhibitor;HIF target gene expression suppressor targeting HIF1A (Novartis, 67377767)
Link: https://pubchem.ncbi.nlm.nih.gov/compound/67377767
Set type: drug perturbation
Association: gene-drug perturbation associations by differential expression of gene following drug perturbation
Measurement: gene expression by RNA-seq

Increased expression (8):
PGK1, DDIT4, EIF4EBP1, MORF4L2, RPL23, TPI1, TMSB10, RPL9
